Organism: Homo sapiens
Source: Harmonizome dataset Carcinogenome Chemical Perturbation Carcinogenicity Signatures
Set type: small molecule perturbation
Association: gene-small molecule perturbation associations by differential expression of gene following small molecule perturbation
Measurement: gene expression by L1000 assay

Increased expression (47):
- ANO1 (anoctamin 1)
- PNKP (polynucleotide kinase 3'-phosphatase)
- E2F2 (E2F transcription factor 2)
- HERC6 (HECT and RLD domain containing E3 ubiquitin protein ligase family member 6)
- PPP1R13B (protein phosphatase 1 regulatory subunit 13B)
- CLPX (caseinolytic mitochondrial matrix peptidase chaperone subunit X)
- MYBL2 (MYB proto-oncogene like 2)
- ABCC5 (ATP binding cassette subfamily C member 5)
- NR1H2 (nuclear receptor subfamily 1 group H member 2)
- SSBP2 (single stranded DNA binding protein 2)
- GPER1 (G protein-coupled estrogen receptor 1)
- CHEK2 (checkpoint kinase 2)
- FPGS (folylpolyglutamate synthase)
- PRR15L (proline rich 15 like)
- CYCS (cytochrome c, somatic)
- IKBKE (inhibitor of nuclear factor kappa B kinase subunit epsilon)
- DCUN1D4 (defective in cullin neddylation 1 domain containing 4)
- CCL2 (C-C motif chemokine ligand 2)
- WASF3 (WASP family member 3)
- TGFBR2 (transforming growth factor beta receptor 2)
- LSR (lipolysis stimulated lipoprotein receptor)
- CEBPD (CCAAT enhancer binding protein delta)
- HLA-DRA (major histocompatibility complex, class II, DR alpha)
- RFNG (RFNG O-fucosylpeptide 3-beta-N-acetylglucosaminyltransferase)
- CD163L1 (CD163 molecule like 1)
- SELENOW (selenoprotein W)
- AK4 (adenylate kinase 4)
- GMEB1 (glucocorticoid modulatory element binding protein 1)
- TRAPPC13 (trafficking protein particle complex subunit 13)
- CEMIP2 (cell migration inducing hyaluronidase 2)
- DIRAS3 (DIRAS family GTPase 3)
- PPP2R1A (protein phosphatase 2 scaffold subunit Aalpha)
- INHA (inhibin subunit alpha)
- BAG3 (BAG cochaperone 3)
- LOC122526780 (uncharacterized LOC122526780)
- NUP93 (nucleoporin 93)
- TFCP2L1 (transcription factor CP2 like 1)
- KLHDC8A (kelch domain containing 8A)
- ACTR10 (actin related protein 10)
- ABCA8 (ATP binding cassette subfamily A member 8)
- CGRRF1 (cell growth regulator with ring finger domain 1)
- RGN (regucalcin)
- FICD (FIC domain protein adenylyltransferase)
- ZCCHC10 (zinc finger CCHC-type containing 10)
- MAGT1 (magnesium transporter 1)
- NLGN4X (neuroligin 4 X-linked)
- HOMER1 (homer scaffold protein 1)

Decreased expression (32):
TLCD3A, DNM1L, LDHD, CDKN1B, CCDC86, TARBP1, IARS2, TSPAN4, ADI1, CPSF4, GNAS, ST6GALNAC2, HLA-DMA, YME1L1, FIS1, ALDH7A1, OXA1L, SCAND1, CCNB2, AURKB, STAT1, CTAG2, MEN1, EGFL6, MAGEA9B,
GPR19, DAPL1, CYP26B1, LOC100533997, ZNF423, MCTP2, MAGEA12

Gene list: CRCGN008_HEPG2_24H:I17
1-benzyl 2-butyl phthalate 1.32 um perturbation at 24 h in HEPG2 (Carcinogenome)
